Organism: Homo sapiens
Source: Enrichr library LINCS L1000 Chem Pert
Set type: genes differentially expressed after treatment with a drug or compound
Resource: https://clue.io/

Up-regulated or higher (144):
CCHCR1, PNOC, DNAI2, CD24, ADH5, ISYNA1, GNB5, FOXG1, NCAPD3, JUN, WWC2, ABCD3, ASMT, HEMK1, TMEM230, CALU, RNF19A, MEST, FGA, CRHR1, DHRS2, LOXL2, NPR2, CTTN, RAB3GAP2,
ATP5F1D, TENT4A, ABCA4, DPYSL4, ADAMTS7, ARHGAP33, DNAH6, APMAP, LINC01565, INPP5K, HLA-DMA, VWA7, STIMATE, CDC14B, SLC2A6, NUP93, BMP3, FAIM, ACVR1, DFFB, B9D2, HNRNPA3, NUP42, CDKN1B, CRADD,
KCNJ12, ETAA1, AASS, FLJ42627, BRAP, PPP1R14B, CCDC92, GDF10, PLCE1, P2RY14, TLCD3A, NFKBIA, DCAF11, ADCY2, MBOAT7, APOE, PKP3, RNASET2, ASPH, ATP6V0E1, TDRD3, SMYD3, SYNGR3, IFNW1, NPM1,
PAX8, HS3ST1, CREB3L1, NOX4, ISL1, NRF1, ALMS1, CTNNA1, ATG9A, ITGA8, KIR2DS5, EDDM3B, COL8A1, EXOG, CD40, APC2, IDH3A, TANK, ENPP1, CDK5R1, RAP1GAP, HBB, GHR, GNAI3, BEX4,
GRN, GTPBP1, P2RY2, SKIC2, DPT, SPAG7, HOXB8, RBCK1, ALDOB, ADRB3, MIA2, PNMA2, HMGXB4, HHEX, CYP4F11, CEP72, RADX, TCP11L1, CEP68, COLGALT2, KLHL21, CERS4, NKAPD1, LHCGR, DYNC1LI1,
HTR3A, ADAMTS8, HADHA, NOX5, LONP2, ESYT1, TBC1D9, SORBS3, CDC25B, MAP4K5, HCG4B, IFT20, PTN, GGCX, HLA-DRA, IQGAP1, ERAL1, GOLGA2, TIMM44

Down-regulated or lower (103):
- AAGAB (alpha and gamma adaptin binding protein)
- ABHD17A (abhydrolase domain containing 17A, depalmitoylase)
- ACSL5 (acyl-CoA synthetase long chain family member 5)
- ACTL7B (actin like 7B)
- ACTL8 (actin like 8)
- ADNP2 (ADNP homeobox 2)
- ADORA3 (adenosine A3 receptor)
- AIF1 (allograft inflammatory factor 1)
- ALDOA (aldolase, fructose-bisphosphate A)
- ALG8 (ALG8 alpha-1,3-glucosyltransferase)
- ANXA2P3 (annexin A2 pseudogene 3)
- APAF1 (apoptotic peptidase activating factor 1)
- APBA2 (amyloid beta precursor protein binding family A member 2)
- ARHGEF12 (Rho guanine nucleotide exchange factor 12)
- ARL6IP1 (ARL6 interacting reticulophagy regulator 1)
- ARNT (aryl hydrocarbon receptor nuclear translocator)
- ASB1 (ankyrin repeat and SOCS box containing 1)
- ATP2A3 (ATPase sarcoplasmic/endoplasmic reticulum Ca2+ transporting 3)
- ATXN7 (ataxin 7)
- BAD (BCL2 associated agonist of cell death)
- BLNK (B cell linker)
- BLOC1S1 (biogenesis of lysosomal organelles complex 1 subunit 1)
- BUB1 (BUB1 mitotic checkpoint serine/threonine kinase)
- C2CD2 (C2 calcium dependent domain containing 2)
- CABIN1 (calcineurin binding protein 1)
- CALM3 (calmodulin 3)
- CAPNS1 (calpain small subunit 1)
- CAPRIN1 (cell cycle associated protein 1)
- CBLB (Cbl proto-oncogene B)
- CD86 (CD86 molecule)
- CDKL5 (cyclin dependent kinase like 5)
- CDKN1A (cyclin dependent kinase inhibitor 1A)
- CENPC (centromere protein C)
- CHIC2 (cysteine rich hydrophobic domain 2)
- CLDN9 (claudin 9)
- CNIH1 (cornichon family member 1)
- CNOT7 (CCR4-NOT transcription complex subunit 7)
- CROCCP3 (CROCC pseudogene 3)
- CSNK1G1 (casein kinase 1 gamma 1)
- CTTN (cortactin)
- DAXX (death domain associated protein)
- DICER1 (dicer 1, ribonuclease III)
- DNAJB1 (DnaJ heat shock protein family (Hsp40) member B1)
- DRAP1 (DR1 associated protein 1)
- DSP (desmoplakin)
- DTNA (dystrobrevin alpha)
- EFCAB14 (EF-hand calcium binding domain 14)
- EGLN1 (egl-9 family hypoxia inducible factor 1)
- EID1 (EP300 interacting inhibitor of differentiation 1)
- EIF3K (eukaryotic translation initiation factor 3 subunit K)
- ELK4 (ETS transcription factor ELK4)
- EML3 (EMAP like 3)
- FBN1 (fibrillin 1)
- FBN2 (fibrillin 2)
- FCGR2C (Fc gamma receptor IIc (gene/pseudogene))
- FER1L4 (fer-1 like family member 4 (pseudogene))
- FHL1 (four and a half LIM domains 1)
- FKBP4 (FKBP prolyl isomerase 4)
- GATA2 (GATA binding protein 2)
- GFI1B (growth factor independent 1B transcriptional repressor)
- GLOD4 (glyoxalase domain containing 4)
- GNA11 (G protein subunit alpha 11)
- GRAMD4 (GRAM domain containing 4)
- GRB14 (growth factor receptor bound protein 14)
- H2BC8 (H2B clustered histone 8)
- HESX1 (HESX homeobox 1)
- HNRNPH2 (heterogeneous nuclear ribonucleoprotein H2)
- HNRNPL (heterogeneous nuclear ribonucleoprotein L)
- ICA1 (islet cell autoantigen 1)
- IFFO1 (intermediate filament family orphan 1)
- IFRD2 (interferon related developmental regulator 2)
- IGSF3 (immunoglobulin superfamily member 3)
- JADE2 (jade family PHD finger 2)
- KCNK15 (potassium two pore domain channel subfamily K member 15)
- KLHL35 (kelch like family member 35)
- LILRB3 (leukocyte immunoglobulin like receptor B3)
- LMX1B (LIM homeobox transcription factor 1 beta)
- LSR (lipolysis stimulated lipoprotein receptor)
- MYL9 (myosin light chain 9)
- NIBAN1 (niban apoptosis regulator 1)
- NPC1 (NPC intracellular cholesterol transporter 1)
- NR0B1 (nuclear receptor subfamily 0 group B member 1)
- NR0B2 (nuclear receptor subfamily 0 group B member 2)
- ODR4 (odr-4 GPCR localization factor homolog)
- OXCT1 (3-oxoacid CoA-transferase 1)
- PAICS (phosphoribosylaminoimidazole carboxylase and phosphoribosylaminoimidazolesuccinocarboxamide synthase)
- PIK3R3 (phosphoinositide-3-kinase regulatory subunit 3)
- PRAMEF11 (PRAME family member 11)
- PROS1 (protein S)
- PSME2 (proteasome activator subunit 2)
- PVR (PVR cell adhesion molecule)
- RBM6 (RNA binding motif protein 6)
- SLF2 (SMC5/6 complex localization factor 2)
- SMNDC1 (survival motor neuron domain containing 1)
- TARBP1 (tRNA guanosine 2 -O-methyltransferase TARBP1)
- TIMM17B (translocase of inner mitochondrial membrane 17B)
- TMEM242 (transmembrane protein 242)
- TXNDC9 (thioredoxin domain containing 9)
- UBE3B (ubiquitin protein ligase E3B)
- WNT6 (Wnt family member 6)
- ZC2HC1C (zinc finger C2HC-type containing 1C)
- ZMYM2 (zinc finger MYM-type containing 2)
- ZNF10 (zinc finger protein 10)

Gene set: CPC012 VCAP 24H-BRD-A51777634-10.0
